Organism: Homo sapiens
Source: Enrichr library LINCS L1000 Chem Pert
Set type: genes differentially expressed after treatment with a drug or compound
Resource: https://clue.io/

Up-regulated or higher (131):
ABCG1 ACBD3 ACKR3 AHNAK AHNAK2 ALDOC ANKRD10 ANKRD36B ANXA3 ANXA5 ASAP2 BACE2 BASP1 BEX1 BTBD3 CAPG CCNG2 CD55 CD9 CDKN1C CEBPA CIRBP CLCN3 CLIC3 COL9A2
CTSA DEGS1 DNAJB2 DST DUSP1 DYNLT3 EDN1 EFNA1 ERBB2 ERBB3 EZR FAM114A1 FOXO4 FXYD3 GCNT3 GLRX GNB5 GPR137B GRN GSN H1-0 HBP1 HECA HERC6 HIVEP2
HLA-B HLA-E HMGCS1 HTATIP2 IDS IFI27 IFI44L IFI6 IRS2 ISG15 ISG20 KCNK1 KDELR3 KLF4 KLF5 LDLR LGALS8 LINC00342 LRP10 LYZ MAFF MAGED2 MAPKAPK2 MEIS1 MFAP5
MINDY1 MSLN MTMR11 MTSS1 MVP MX2 MXI1 MYO6 NAV2 NEAT1 NEDD4L NRIP1 NT5E NUPR1 OAS1 ORAI3 PACSIN3 PANK3 PAWR PDZK1IP1 PEG3 PHYH PINK1 PRKCZ PTPRF
RAP1GAP RIGI S100P SAT1 SECISBP2L SGK1 SH3BP4 SLC24A3 SLC26A2 SLC30A1 SLC44A4 SOX9 SPAG4 SQSTM1 STXBP1 SULT1C2 TMEM45A TNFSF10 TOX3 TPP1 TRPM4 TSPAN1 TSPAN8 TUBA1A VAT1
VIM WDR45 WDTC1 WIPI1 YPEL5 ZHX2

Down-regulated or lower (150):
- HAT1 (histone acetyltransferase 1)
- AURKA (aurora kinase A)
- BUB1 (BUB1 mitotic checkpoint serine/threonine kinase)
- FKBP5 (FKBP prolyl isomerase 5)
- LIG1 (DNA ligase 1)
- CXCL12 (C-X-C motif chemokine ligand 12)
- TACC3 (transforming acidic coiled-coil containing protein 3)
- SHCBP1 (SHC binding and spindle associated 1)
- MCM10 (minichromosome maintenance 10 replication initiation factor)
- CDCA3 (cell division cycle associated 3)
- RAN (RAN, member RAS oncogene family)
- KIF18B (kinesin family member 18B)
- NCAPG (non-SMC condensin I complex subunit G)
- MELK (maternal embryonic leucine zipper kinase)
- SRM (spermidine synthase)
- RFC3 (replication factor C subunit 3)
- SMC2 (structural maintenance of chromosomes 2)
- CCNA2 (cyclin A2)
- CBX5 (chromobox 5)
- FANCG (FA complementation group G)
- VTCN1 (V-set domain containing T cell activation inhibitor 1)
- POSTN (periostin)
- COL6A2 (collagen type VI alpha 2 chain)
- HMMR (hyaluronan mediated motility receptor)
- TTK (TTK protein kinase)
- PGAM1 (phosphoglycerate mutase 1)
- CAV1 (caveolin 1)
- HLA-DQB1 (major histocompatibility complex, class II, DQ beta 1)
- CENPU (centromere protein U)
- TYMS (thymidylate synthetase)
- VRK1 (VRK serine/threonine kinase 1)
- SMAD1 (SMAD family member 1)
- KIF15 (kinesin family member 15)
- BANF1 (barrier to autointegration nuclear assembly factor 1)
- DSCC1 (DNA replication and sister chromatid cohesion 1)
- CKS1B (CDC28 protein kinase regulatory subunit 1B)
- GPM6B (glycoprotein M6B)
- TRIP13 (thyroid hormone receptor interactor 13)
- IGL (immunoglobulin lambda locus)
- KIF11 (kinesin family member 11)
- PSIP1 (PC4 and SRSF1 interacting protein 1)
- ASF1B (anti-silencing function 1B histone chaperone)
- BIRC5 (baculoviral IAP repeat containing 5)
- GINS3 (GINS complex subunit 3)
- ESPL1 (extra spindle pole bodies like 1, separase)
- MCM6 (minichromosome maintenance complex component 6)
- NTS (neurotensin)
- CDC7 (cell division cycle 7)
- LSM3 (LSM3 homolog, U6 small nuclear RNA and mRNA degradation associated)
- LMNB1 (lamin B1)
- KIF4A (kinesin family member 4A)
- GATA3 (GATA binding protein 3)
- RANBP1 (RAN binding protein 1)
- HOXB7 (homeobox B7)
- TPX2 (TPX2 microtubule nucleation factor)
- PLK1 (polo like kinase 1)
- HPRT1 (hypoxanthine phosphoribosyltransferase 1)
- KRT13 (keratin 13)
- STMN1 (stathmin 1)
- PRKAR2B (protein kinase cAMP-dependent type II regulatory subunit beta)
- CDC6 (cell division cycle 6)
- NME4 (NME/NM23 nucleoside diphosphate kinase 4)
- CDC20 (cell division cycle 20)
- TK1 (thymidine kinase 1)
- PAICS (phosphoribosylaminoimidazole carboxylase and phosphoribosylaminoimidazolesuccinocarboxamide synthase)
- FOXM1 (forkhead box M1)
- IL13RA2 (interleukin 13 receptor subunit alpha 2)
- MAD2L1 (mitotic arrest deficient 2 like 1)
- TMPO (thymopoietin)
- SNRNP25 (small nuclear ribonucleoprotein U11/U12 subunit 25)
- HOXC6 (homeobox C6)
- CTNNAL1 (catenin alpha like 1)
- DNAJC9 (DnaJ heat shock protein family (Hsp40) member C9)
- CHEK2 (checkpoint kinase 2)
- PRIM1 (DNA primase subunit 1)
- PXMP2 (peroxisomal membrane protein 2)
- TOP2A (DNA topoisomerase II alpha)
- ENPP2 (ectonucleotide pyrophosphatase/phosphodiesterase 2)
- PARP2 (poly(ADP-ribose) polymerase 2)
- DLGAP5 (DLG associated protein 5)
- AUTS2 (activator of transcription and developmental regulator AUTS2)
- GINS1 (GINS complex subunit 1)
- CHEK1 (checkpoint kinase 1)
- GRWD1 (glutamate rich WD repeat containing 1)
- MYBL2 (MYB proto-oncogene like 2)
- COL6A1 (collagen type VI alpha 1 chain)
- RFC4 (replication factor C subunit 4)
- LOXL1 (lysyl oxidase like 1)
- RFC2 (replication factor C subunit 2)
- PDLIM1 (PDZ and LIM domain 1)
- CSE1L (chromosome segregation 1 like)
- YKT6 (YKT6 vesicular SNARE protein)
- MCM4 (minichromosome maintenance complex component 4)
- POLD2 (DNA polymerase delta 2, accessory subunit)
- ZWINT (ZW10 interacting kinetochore protein)
- GJA1 (gap junction protein alpha 1)
- FEN1 (flap structure-specific endonuclease 1)
- NME1 (NME/NM23 nucleoside diphosphate kinase 1)
- EXO1 (exonuclease 1)
- KRT5 (keratin 5)
- MAL (mal, T cell differentiation protein (MAL blood group))
- NCAPG2 (non-SMC condensin II complex subunit G2)
- CKS2 (CDC28 protein kinase regulatory subunit 2)
- RAD51 (RAD51 recombinase)
- RRM1 (ribonucleotide reductase catalytic subunit M1)
- BRCA1 (BRCA1 DNA repair associated)
- CDC42 (cell division cycle 42)
- RAD51AP1 (RAD51 associated protein 1)
- POLE3 (DNA polymerase epsilon 3, accessory subunit)
- RFC5 (replication factor C subunit 5)
- SMC4 (structural maintenance of chromosomes 4)
- CENPA (centromere protein A)
- SUV39H1 (SUV39H1 histone lysine methyltransferase)
- SPC25 (SPC25 component of NDC80 kinetochore complex)
- IGFBP2 (insulin like growth factor binding protein 2)
- H2AX (H2A.X variant histone)
- MRTO4 (MRT4 homolog, ribosome maturation factor)
- CENPE (centromere protein E)
- TFPI2 (tissue factor pathway inhibitor 2)
- NEIL3 (nei like DNA glycosylase 3)
- CDC45 (cell division cycle 45)
- EIF1AX (eukaryotic translation initiation factor 1A X-linked)
- B4GALT6 (beta-1,4-galactosyltransferase 6)
- MCM2 (minichromosome maintenance complex component 2)
- EFEMP1 (EGF-like fibulin extracellular matrix protein 1)
- CDK1 (cyclin dependent kinase 1)
- CEP55 (centrosomal protein 55)
- QDPR (quinoid dihydropteridine reductase)
- OIP5 (Opa interacting protein 5)
- GINS2 (GINS complex subunit 2)
- DHFR (dihydrofolate reductase)
- HLA-DQA1 (major histocompatibility complex, class II, DQ alpha 1)
- CTSZ (cathepsin Z)
- UBE2C (ubiquitin conjugating enzyme E2 C)
- CCNF (cyclin F)
- POLE2 (DNA polymerase epsilon 2, accessory subunit)
- KIF20A (kinesin family member 20A)
- COL5A2 (collagen type V alpha 2 chain)
- PRPF4 (pre-mRNA splicing tri-snRNP complex factor PRPF4)
- DTL (denticleless E3 ubiquitin protein ligase adapter)
- ACTA2 (actin alpha 2, smooth muscle)
- APOBEC3B (apolipoprotein B mRNA editing enzyme catalytic subunit 3B)
- PIP (prolactin induced protein)
- LUM (lumican)
- NEK2 (NIMA related kinase 2)
- GINS4 (GINS complex subunit 4)
- AK4 (adenylate kinase 4)
- CDCA8 (cell division cycle associated 8)
- MCM3 (minichromosome maintenance complex component 3)
- MCM5 (minichromosome maintenance complex component 5)

Gene list: LJP009 HT29 24H-KIN001-127-10
